Organism: Homo sapiens
Source: Harmonizome dataset Carcinogenome Chemical Perturbation Carcinogenicity Signatures
Set type: small molecule perturbation
Association: gene-small molecule perturbation associations by differential expression of gene following small molecule perturbation
Measurement: gene expression by L1000 assay

Increased expression (130):
CDPF1, TICAM1, DDB2, PTGS2, RGS2, ST6GALNAC2, INPP1, MUC1, NOTCH1, RELB, LRP10, SLC2A6, TCEA2, FDXR, STAP2, ADAM10, GARRE1, SAMD9, MX1, DUSP14, MVP, REEP2, ITFG1, LCAT, CES2,
IRF9, SESN1, POLD4, NSDHL, NISCH, ADRB2, CAPN1, DGKA, UBE2L6, TIMM22, TRIM22, ACADS, HSD17B14, DSG3, TGM1, OAS3, MINDY1, RUSC2, TIAM1, ISG15, ECM1, HERC6, CDIP1, ATP6V1E1, TBXA2R,
KRT16, GRN, CHAC1, MZT2A, TP53I3, SLC9A8, DHRS1, COX6A1, MDM2, INKA2, DHX58, EPN2, BAX, MICAL3, SLC22A7, MARCHF2, RTP4, EML2, SFI1, NOP10, LAMA5, FHL2, AGR2, OASL, COPZ2,
PDIA2, LMF2, EPHA1, STXBP1, ZDHHC11B, PLK3, TNS4, MICALL1, TPST2, EPHA2, METRN, SPRR1B, NPFFR1, SAMD14, MXRA5, TRIM45, DDX60, SLC12A4, AEN, ITM2B, APOL2, APBA2, AMOTL2, KRT6A, LCN1,
PHLDA3, CEACAM6, DDTL, E2F2, CEACAM5, TOB1, MUC13, MX2, IFI6, LZTS3, GJB5, OAS2, SPEG, EPHX3, ABHD4, SLC8B1, BBC3, PYCARD, PSMB8, PDK2, FARP2, CLTB, CYP3A5, SUGCT, SPRR1A,
PTPN1, ZMAT3, SLC25A22, IVL, IFIT1

Decreased expression (123):
- CDC20 (cell division cycle 20)
- PSRC1 (proline and serine rich coiled-coil 1)
- UBE2C (ubiquitin conjugating enzyme E2 C)
- PLK1 (polo like kinase 1)
- KIF20A (kinesin family member 20A)
- CCNB2 (cyclin B2)
- THAP11 (THAP domain containing 11)
- AURKA (aurora kinase A)
- TOP2A (DNA topoisomerase II alpha)
- ISOC1 (isochorismatase domain containing 1)
- G3BP1 (G3BP stress granule assembly factor 1)
- KIF14 (kinesin family member 14)
- NCAPD2 (non-SMC condensin I complex subunit D2)
- DNM1L (dynamin 1L)
- LBR (lamin B receptor)
- SCYL3 (SCY1 like pseudokinase 3)
- BIRC5 (baculoviral IAP repeat containing 5)
- CCNA2 (cyclin A2)
- DEPDC1 (DEP domain containing 1)
- CCNB1 (cyclin B1)
- TIMM9 (translocase of inner mitochondrial membrane 9)
- PPP2R3C (protein phosphatase 2 regulatory subunit B''gamma)
- CENPA (centromere protein A)
- DLGAP5 (DLG associated protein 5)
- ANXA2 (annexin A2)
- CDKN3 (cyclin dependent kinase inhibitor 3)
- HJURP (Holliday junction recognition protein)
- CETN3 (centrin 3)
- CNDP2 (carnosine dipeptidase 2)
- NUSAP1 (nucleolar and spindle associated protein 1)
- NEK2 (NIMA related kinase 2)
- CDCA3 (cell division cycle associated 3)
- MTERF3 (mitochondrial transcription termination factor 3)
- KIF4A (kinesin family member 4A)
- BASP1 (brain abundant membrane attached signal protein 1)
- BAG3 (BAG cochaperone 3)
- HMMR (hyaluronan mediated motility receptor)
- CDCA8 (cell division cycle associated 8)
- ASPM (assembly factor for spindle microtubules)
- PSMG1 (proteasome assembly chaperone 1)
- SLC25A46 (solute carrier family 25 member 46)
- RACGAP1 (Rac GTPase activating protein 1)
- AURKB (aurora kinase B)
- HMGB2 (high mobility group box 2)
- DTD1 (D-aminoacyl-tRNA deacylase 1)
- TPX2 (TPX2 microtubule nucleation factor)
- CDK4 (cyclin dependent kinase 4)
- SUMF2 (sulfatase modifying factor 2)
- YARS2 (tyrosyl-tRNA synthetase 2)
- ADH5 (alcohol dehydrogenase 5 (class III), chi polypeptide)
- SMYD2 (SET and MYND domain containing 2)
- OIP5 (Opa interacting protein 5)
- NUDT9 (nudix hydrolase 9)
- PIMREG (PICALM interacting mitotic regulator)
- TTK (TTK protein kinase)
- DDIT4 (DNA damage inducible transcript 4)
- TRIB3 (tribbles pseudokinase 3)
- PAK1IP1 (PAK1 interacting protein 1)
- GSTM5 (glutathione S-transferase mu 5)
- CTNNAL1 (catenin alpha like 1)
- PLPP3 (phospholipid phosphatase 3)
- CDCA4 (cell division cycle associated 4)
- GIN1 (gypsy retrotransposon integrase 1)
- INTS13 (integrator complex subunit 13)
- NOP16 (NOP16 nucleolar protein)
- CDC23 (cell division cycle 23)
- CCNF (cyclin F)
- UBE2E1 (ubiquitin conjugating enzyme E2 E1)
- SAP30 (Sin3A associated protein 30)
- TCERG1 (transcription elongation regulator 1)
- CCT4 (chaperonin containing TCP1 subunit 4)
- TNIP1 (TNFAIP3 interacting protein 1)
- CDKN1B (cyclin dependent kinase inhibitor 1B)
- PTTG1 (PTTG1 regulator of sister chromatid separation, securin)
- CENPF (centromere protein F)
- UIMC1 (ubiquitin interaction motif containing 1)
- PSPC1 (paraspeckle component 1)
- H2AZ1 (H2A.Z variant histone 1)
- MCM3 (minichromosome maintenance complex component 3)
- MED28 (mediator complex subunit 28)
- COMMD10 (COMM domain containing 10)
- TSEN2 (tRNA splicing endonuclease subunit 2)
- KIAA0586 (KIAA0586)
- GNL3 (G protein nucleolar 3)
- DNAJC2 (DnaJ heat shock protein family (Hsp40) member C2)
- PUF60 (poly(U) binding splicing factor 60)
- ENO1 (enolase 1)
- APPL1 (adaptor protein, phosphotyrosine interacting with PH domain and leucine zipper 1)
- TRMT5 (tRNA methyltransferase 5)
- ENOPH1 (enolase-phosphatase 1)
- FBXO5 (F-box protein 5)
- SEC61G (SEC61 translocon subunit gamma)
- ABCE1 (ATP binding cassette subfamily E member 1)
- EIF5 (eukaryotic translation initiation factor 5)
- CEP55 (centrosomal protein 55)
- FBL (fibrillarin rRNA 2'-O-methyltransferase)
- THG1L (tRNA-histidine guanylyltransferase 1 like)
- HMGN2 (high mobility group nucleosomal binding domain 2)
- TACC3 (transforming acidic coiled-coil containing protein 3)
- ANKRD10 (ankyrin repeat domain 10)
- TTC1 (tetratricopeptide repeat domain 1)
- UBE2S (ubiquitin conjugating enzyme E2 S)
- HDAC2 (histone deacetylase 2)
- MRPL19 (mitochondrial ribosomal protein L19)
- NPM1 (nucleophosmin 1)
- SEC63 (SEC63 protein translocation regulator)
- MAT2B (methionine adenosyltransferase 2 non-catalytic beta subunit)
- AFG3L2 (AFG3 like matrix AAA peptidase subunit 2)
- ZNF184 (zinc finger protein 184)
- YKT6 (YKT6 vesicular SNARE protein)
- DBF4 (DBF4-CDC7 kinase regulatory subunit)
- RESF1 (retroelement silencing factor 1)
- CHKA (choline kinase alpha)
- MOCS2 (molybdenum cofactor synthesis 2)
- EIF4E (eukaryotic translation initiation factor 4E)
- AVL9 (AVL9 cell migration associated)
- EBNA1BP2 (EBNA1 binding protein 2)
- KTN1 (kinectin 1)
- SEH1L (SEH1 like nucleoporin)
- CUTC (cutC copper transporter)
- FOXM1 (forkhead box M1)
- TRMT11 (tRNA methyltransferase 11)
- AIMP1 (aminoacyl tRNA synthetase complex interacting multifunctional protein 1)

Gene list: CRCGN016_MCF10A.WT.HP_24H:A23
melphalan 32.65 um perturbation at 24 h in MCF10A.WT.HP (Carcinogenome)
